Organism: Homo sapiens
Source: Enrichr library LINCS L1000 Chem Pert
Set type: genes differentially expressed after treatment with a drug or compound
Resource: https://clue.io/

Up-regulated or higher (35):
ANK2 KRT31 GLI2 CHI3L1 CASP1 AMACR IPO9 CCR9 ALDOB GOLGA2 INPP1 STX16 TAX1BP1 IFNA2 LRBA CREB1 DGAT1 EDA2R COPS8 BHLHE40 CD84 ABCA6 CORO1A MNAT1 CDK1
ABCA5 CYP4F11 PPP2R5D ENDOU ITCH ATP2B1 ASMT ARPC2 DLG1 CAPG

Down-regulated or lower (19):
- ANAPC5 (anaphase promoting complex subunit 5)
- ATP6V0E1 (ATPase H+ transporting V0 subunit e1)
- CEP135 (centrosomal protein 135)
- CIZ1 (CDKN1A interacting zinc finger protein 1)
- CLEC7A (C-type lectin domain containing 7A)
- CLTA (clathrin light chain A)
- DPY19L2P2 (DPY19L2 pseudogene 2)
- DSG2 (desmoglein 2)
- EIF5A (eukaryotic translation initiation factor 5A)
- IDUA (alpha-L-iduronidase)
- KNG1 (kininogen 1)
- KNOP1 (lysine rich nucleolar protein 1)
- OXCT1 (3-oxoacid CoA-transferase 1)
- PCLAF (PCNA clamp associated factor)
- TOX4 (TOX high mobility group box family member 4)
- ZNF821 (zinc finger protein 821)
- ZNF83 (zinc finger protein 83)
- ZNF862 (zinc finger protein 862)
- ZNF91 (zinc finger protein 91)

Set: CPC002 VCAP 6H-procaterol hydrochloride-10.0
